K562 CAPECITABINE 10NM 24H
Homo sapiens, Enrichr library Sciplex Drug Perturbation Signatures 2025

Set type: genes differentially expressed after treatment with a drug or compound
Resource: https://jaspar.elixir.no/

Up-regulated or higher (496):
NMU, PLOD3, PHF21A, NOLC1, CLASP2, SCAP, FOXP1, RSL1D1, SAMD4A, STRN, BRI3BP, B4GALT5, COLGALT1, MMS22L, ASXL2, STON2, URI1, NES, ILF3, DNM2, MKNK2, WRN, HSPA4, GON4L, FAM78A,
RRM1, ITGB1, TPT1, KLHDC10, CABIN1, ANKRD17, PDCD11, RPLP2, CHAF1A, AP2S1, MOV10, SCAMP2, UCK2, HSP90AB1, RPS12, SLC4A2, UNC13D, PALB2, SORT1, CHCHD3, GALNT2, HDAC5, RPS2, ZBTB7A, MUSK,
GPATCH2L, ABCA3, SCN9A, POLR2A, ASXL1, ARCN1, CDC45, TIMP1, PRKX, KRIT1, LRPPRC, DNAJC9, PCGF6, CYB5B, RPL35, ESYT2, SGMS1, RNF216, RAB22A, CTDSPL, ICMT, TWSG1, UBE2K, PTPN11, BCL2L13,
WWP2, MARCHF6, FAM241A, RAD21, SCAMP1, NIPBL, ATM, MAPKAPK2, SSR2, ARID1A, WDR59, COCH, CDC42EP4, GRB10, DGCR8, ARHGEF12, UTRN, PSPC1, PRKRIP1, RPL34, RFC3, REXO1, RPS3, KCTD20, LATS1,
ATP6V1A, SUSD1, CCDC12, PPP1R12B, XPO7, BUB1, SLC6A6, ITGA5, PUM3, CCT5, MRRF, PTP4A2, ANKFY1, SZRD1, DDX5, BCL7A, CNKSR3, LTN1, WAPL, LMAN1, TRAM2, CD2AP, SLC25A13, CMSS1, TNPO3,
KMT2A, HS3ST3A1, SENP1, TOP2B, MAX, TSR1, DCUN1D5, SORCS1, SND1, BAZ1B, ELF2, ABCC1, RPL19, NSRP1, DENND6A, KAT6A, HACD3, CALR, CDKL1, PUS7, DYNC1H1, ADGRB3, KIFAP3, POM121, GATA2,
DAXX, POLK, MAP4, PHF14, MAP2K1, HIC2, PHIP, BRIX1, KHSRP, DDX56, RPL7L1, CCNC, SLC5A6, DIP2A, SETD5, GRTP1, TLN1, RPL31, SERP1, SLC25A37, RPS5, JUP, KTN1, FAM20B, MAP3K2,
SF3B3, STK38, RPL28, BLTP1, ATP1B3, ANAPC1, EMC3, RHOG, SLC38A9, PRPF40A, THOC1, ZNF398, BTBD7, EIF5B, SEPTIN6, DCTD, KNOP1, TMOD3, RANBP2, PSMA7, TRMT10C, NUP214, FRYL, MBOAT1, E2F7,
AP2A1, CENPF, NRIP1, PKM, MASTL, RPL15, HSPA9, SAMSN1, WDR82, DNAH14, KCNH2, RPLP1, KIF18B, ZMIZ1, N4BP2L2, RUVBL2, FBXO9, ASPM, PPM1G, RPL14, PDS5A, MIS18BP1, RAB5A, SFTPA2, ZNF562,
OSBPL8, INTS7, DIAPH3, BORCS5, GABRG3, ATXN2, HMGCS1, VMP1, PPM1E, UHRF2, PIP5K1C, BUD23, NETO2, NT5C3A, INVS, KDELR1, DYNC2I1, SLC30A5, EGFL7, MIER1, LAMP2, TXNRD1, AGO2, SLC19A1, TMEM245,
ARHGAP35, CRADD, TRPC4AP, EYA3, HSP90B1, TIMELESS, FKBP5, WDR26, DNAJC5, SRRM2, TBCK, GMPR, PAPOLA, FBXO11, FXYD5, TRAP1, PHF20, PDLIM5, TTC28, ANXA11, IGF2BP2, PDCD10, RIPK1, MYDGF, LBR,
TFDP1, TPRN, CTTN, RAVER1, UQCRH, ANK1, PRELID1, ATE1, TRPM7, AHCTF1, KDELR2, MCAM, HIRA, GLYR1, PIP4K2A, MYO19, CDH12, PLEKHH2, NUCKS1, ORC6, LARP1, XRCC6, MAN1A2, IL23R, TFRC,
PIP5K1A, PTGES3, MFGE8, ZRANB3, FRMD3, FTL, HIVEP1, ARPC2, RSF1, EIF4G1, USP24, NONO, PI4KA, DPP9, COX5B, ADAR, AKAP9, CCDC66, PLCL1, WDR43, CD63, PFKFB4, HNRNPU, GSTCD, GNL3,
FUCA2, MTHFD1, FTH1, APLP2, PSMD4, LRBA, IKBIP, SLC38A5, IL6ST, THOC2, ASCC3, SNRPD2, RNPS1, HSPH1, PMEPA1, HNRNPK, WASF2, PHACTR2, YDJC, MFSD12, BSG, GPBP1, SMC4, TNFRSF1B, RRP36,
BST2, UFD1, UBE2D2, NSD2, DEK, RAP1B, HSP90AA1, TNFAIP8, LNPEP, RPS25, USP33, CNOT1, EIF3B, RSRC1, SLC2A13, DIAPH1, RPL30, PFKP, PACS1, CUX1, ATF6, NAA15, NGLY1, VPS29, NUDT4,
YTHDF2, FBXL4, ZKSCAN1, PLEC, SFXN1, CDC42BPA, TMC6, NOP56, SQLE, STAG2, TCEA1, RAD23A, PFN1, AFDN, ABL1, MRTFA, CUL2, PHB2, USP34, LETMD1, IQGAP1, GALNT15, CDK13, MKI67, ACD,
PTPN23, SMYD3, CHD4, BCR, RERE, LMF2, RBBP6, RREB1, NFATC2IP, MYCBP2, GPATCH8, RPS10, MAST4, PITPNB, STX18, RHAG, UBE3A, KNTC1, VDAC1, RPL18, SENP2, RNF138, DCAF6, TASOR2, EZR,
CSPP1, CAMTA1, MAD1L1, RPS21, SET, NAPG, UBAP2, GEMIN5, USP15, PRRC2C, GOLPH3, ARFIP1, ADAM17, ARID1B, ASAH1, ZWILCH, UBAP1, POC1B, ACBD6, TMEM69, PHLPP1, SLAIN2, PIKFYVE, PABPC1, DYM,
SELENOI, SKI, TPM3, PPP3CA, ATP1A4, ARID3A, CHD7, RPS23, RPSA, KIF13A, HUWE1, RAI14, PRAME, RNFT2, TTC17, PLIN4, MAP4K5, KCNQ5, SERBP1, LAPTM4B, CCT3, VIM, WAC, ADAMTS3, SRGN,
MTR, TAOK3, RPTOR, POLA1, DDX1, PRELID2, RPL5, TIAL1, SMG6, RPL13A, TCF12, RPL32, TXNDC12, NUP153, MYH10, PIAS1, TUBA1B, UIMC1, COX6A1, RBMX, CALU

Down-regulated or lower (498):
AAK1, ABCC4, ABHD5, ACACA, ACLY, ACO1, ACSL4, ACSM3, ACTG1, ADCY7, ADGRE2, ADGRV1, AEBP2, AFF1, AGFG1, AGL, AGPAT4, AHDC1, AK1, AKR1C1, ALDH1A2, ALG13, AMBRA1, ANKRD10, ANKRD11,
ANO10, ANXA1, ANXA4, AOPEP, AP2B1, ARB2A, ARFGAP3, ARFGEF1, ARHGAP11B, ARHGAP18, ARHGAP6, ARID4B, ARIH1, ARRB1, ASAP1, ASH1L, ATG7, ATP2A3, BBX, BCAS3, BCAT1, BCCIP, BCL6, BCOR, BIRC5,
BMP2K, BPTF, BRAF, BRCA1, BRD10, BRIP1, CADM2, CALN1, CAPN7, CAPZA1, CAPZB, CBFA2T3, CCDC14, CCDC57, CCDC91, CCND3, CCNL2, CD55, CDC27, CDC42BPB, CDC42SE2, CDYL, CEP85L, CERS6, CFAP20DC,
CHD1, CHKA, CHST11, CLASP1, CLIC4, CLIP1, CLN6, CLNS1A, CLTC, CNOT10, COASY, COPG1, COPG2, CPSF3, CR1L, CREB1, CRLF3, CRPPA, CSDE1, CSNK1A1, CTNNA1, CTR9, CUL5, CWC27, DCAF7,
DCHS2, DDX17, DDX52, DENND4A, DGCR2, DHX35, DIP2B, DLG5, DLGAP3, DLK1, DMD, DNAJC17, DNAJC6, DNAJC7, DSTYK, DTNBP1, DYNC1LI2, ECPAS, EEF2K, EFTUD2, EIF2AK1, EIF2B3, EIF3I, EIF4G3, EPB41,
EPS15L1, ERC2, ERCC8, ERI3, EXOC4, EXOC6, EZH2, FAM114A1, FAM13A, FAM168A, FAM178B, FAM193A, FAM222B, FANCA, FBH1, FBXL2, FBXO42, FBXW7, FCHO2, FDPS, FGF13, FHIT, FNBP4, FNDC3A, FNDC3B,
FOCAD, FOXK2, FUBP3, GALNT1, GALNTL6, GAPDH, GAPVD1, GATAD2A, GBE1, GCLC, GCLM, GDA, GFOD1, GFPT1, GNAQ, GNB1, GNGT1, GOLGA4, GOLM2, GPHN, GSPT1, GULP1, H2AC6, H2BC4, H2BC8,
HADHA, HADHB, HDAC4, HDAC8, HIBADH, HIBCH, HMBOX1, HMGCL, HMMR, HNRNPR, HP1BP3, HPCAL1, HS2ST1, HSPA5, ICA1, IGF2BP1, IGF2BP3, IKZF1, INTS6L, INTS9, ITFG2, ITGB3BP, JAK1, KANSL1, KCTD11,
KDM2A, KDM3B, KDM4B, KDM5C, KIAA0319L, KIF20B, KIF2C, KLHL22, KMT2C, KMT5B, KRT8, LARGE1, LCORL, LDAH, LDLR, LDLRAD3, LIN9, LMNB1, LOC112694756, LONP2, LRP12, LTBP1, LUC7L, LYPLA1, MACF1,
MACO1, MAML2, MAP2K4, MAP2K5, MAP3K4, MAP4K4, MAPK1, MAPKAP1, MAPKBP1, MARCHF3, MARK3, MARK4, MBNL2, MBOAT2, MCCC2, MCM7, MDM2, MDM4, MECP2, MED12, MED13, MED13L, MED15, METTL16, MICAL2,
MICU2, MLLT10, MLXIP, MMAB, MPZL1, MRNIP, MRPL1, MRPS25, MSI2, MTHFR, MYB, MYL6, MYO1D, NAA25, NAV1, NBAS, NCAPD2, NCKAP1, NCOA7, NEDD4L, NF1, NFAT5, NFYC, NIBAN1, NOC2L,
NOL4L, NOL8, NPEPPS, NRF1, NSUN4, NUFIP1, NUMB, NUP205, NUP210, OGA, OGT, OSBPL9, OTUD5, OTUD7B, PARD3B, PARG, PARK7, PARPBP, PCDH9, PCDHB16, PCNT, PCSK6, PDE3B, PDE4D, PDPK1,
PDXDC1, PDZD8, PHC3, PHKB, PICALM, PIF1, PIK3CB, PKIB, PKN2, PKP4, PLAGL1, PLCD1, PLD3, PLEKHA8, PLEKHB2, POTEF, PPM1F, PPM1H, PPP1R8, PPP2R5C, PPP2R5E, PPP4R1, PRDX5, PRKCA, PRKCB,
PRKDC, PRPF38B, PRR16, PRRC2B, PSMD2, PSMD5, PTGES2, PTK2, PTPRA, PUM1, PUS10, R3HDM2, RAB10, RAB11A, RAB6A, RAB8B, RABGAP1L, RASSF3, RBBP5, RBFOX2, RBL2, RBM17, RBM26, RELN, REPS1,
REV3L, RHBDD1, RHCE, RHOA, RINT1, RNF111, RNF121, RNF144A, RNF168, RNF169, RPRD2, RRAS2, RTF1, RTN4, RUFY1, RUNX1, S100PBP, SAMTOR, SBF2, SCFD1, SCMH1, SEC24B, SENP5, SENP7, SETD2,
SHLD1, SIK3, SIPA1L1, SLC25A42, SLC30A6, SLC33A1, SLC38A1, SLC44A5, SLC71A2, SLTM, SMAD2, SMAP2, SMCHD1, SMPD4, SMURF1, SNX29, SOS1, SOS2, SPAG9, SPATS2, SPRED2, SRBD1, SRPK2, SSBP2, ST6GAL1,
STAMBP, STAT3, STAT5A, STAT5B, STIP1, STXBP5, STYXL1, SUCLG2, SUCO, SYNCRIP, TAF15, TAF2, TAOK1, TARS1, TBC1D22A, TBCA, TENM1, TET1, TGOLN2, THADA, THSD4, TIAM2, TICRR, TIMM17A, TMCC1,
TMEM120B, TMEM165, TMEM50A, TMOD1, TNFRSF10A, TNIK, TNPO1, TNPO2, TNRC6B, TOGARAM1, TOR1AIP2, TPD52L1, TPR, TPST2, TRA2A, TRAK1, TRAPPC10, TRIM24, TRIM37, TRIM38, TRPC1, TSLIG1, TTC21B, TTC27, TUFM,
TUT4, TXNL1, UBE2D3, UBE2L3, UBE2V2, UBE3B, UBP1, UBXN2A, UQCRC1, USP12, USP3, USP4, USP48, VOPP1, VPS13B, VPS13C, VPS13D, VPS26C, VTI1A, VWA8, WDR7, WDTC1, WNT5B, WSB1, WTAP,
WWOX, XPR1, YARS1, YARS2, YTHDC2, YWHAZ, YY1AP1, ZBTB20, ZBTB35, ZBTB38, ZC3HAV1, ZCCHC14, ZEB2, ZFAND3, ZFPM2, ZMYND8, ZNF326, ZNF609, ZNF611, ZNF83, ZRANB2, ZSCAN5A, ZYX
